Organism: Homo sapiens
Source: Harmonizome dataset LINCS L1000 CMAP Signatures of Differentially Expressed Genes for Small Molecules
Set type: small molecule perturbation
Association: gene-small molecule associations by differential expression of gene following small molecule perturbation
Measurement: gene expression by L1000 assay

Increased expression (3):
- EPHX1 (epoxide hydrolase 1)
- EPS8 (EGFR pathway substrate 8, signaling adaptor)
- UCHL1 (ubiquitin C-terminal hydrolase L1)

Decreased expression (2):
- 1060P11.3
- CALD1 (caldesmon 1)

Set: BRD-A68929948_DAPT_PC3_24.0_h_10.0_um
